CPC006 HA1E 6H-auranofin-10.0
Homo sapiens, Enrichr library LINCS L1000 Chem Pert

Set type: genes differentially expressed after treatment with a drug or compound
Resource: https://clue.io/

Up-regulated or higher (159):
ACAD8, ADH5, AFF1, ALG12, AOX1, APOA1, APOE, ARHGAP19, ARHGAP33, ATP5MJ, BRD3OS, BSPRY, CA3, CACNA1I, CALU, CAV2, CCND2, CDK10, CEP76, CLCNKB, CLIP1, COCH, CPD, CYP2A7P1, DICER1,
DLGAP4, DTNA, DYRK3, DYSF, EN1, EPHX2, ERC2-IT1, ESR1, FEN1, FLJ42627, GABRA6, GAPDH, GCLC, GUF1, H2BC4, HACL2, HAVCR1, HMGA2, HNRNPA3, HSPH1, HUNK, HUS1, IBTK, IDUA, IER3IP1,
IFI44L, IGHM, IL17RC, INSL6, INTS9, IQSEC3, ITCH, ITGA10, ITM2B, ITPK1, JMJD7, JUN, KAZALD1, KCNA2, KCND3, KCNQ2, KDM4A, KIF18B, KRT4, LMX1B, LOC145678, LPGAT1, MAP2K2, MAP4K1, MCTP1,
MEIS3P1, MELK, MPP3, MT1G, NBR1, NCR1, NCR3, NFKBIB, NOS2, NOX4, NPEPL1, NPM1, NPTN, NPTX1, NR0B1, NR0B2, NR2E3, NR4A3, NRXN2, NUDT21, OGT, OPRPN, OR10J1, PATJ, PAX4,
PBX1, PCLAF, PCNX1, PGAM1, PIH1D1, PIP4K2A, PLCE1, PMEPA1, PNP, PPP1CA, PPP1R12B, PPP1R13L, PRAMEF11, PRDX4, PRKCI, PROM1, PRPF18, PTMA, PTPN21, RAB3GAP1, RAD50, REEP4, RETSAT, RPA1, RREB1,
SULT1E1, SYNRG, TADA3, TAF1A, TANK, TAPBPL, TBC1D1, TCP10L, TCP10L3, TCTN1, TGFB2, TMEM106C, TMEM156, TMPRSS3, TOX4, TRAM2, UBR7, VEGFB, WASHC3, WFDC8, ZBTB24, ZNF10, ZNF512B, ZNF783, ZNF787,
ZNF79, ZNF93, ZNHIT1, ZNHIT2, ZNHIT3, ZNHIT6, ZRSR2, ZSCAN12, ZWINT

Down-regulated or lower (134):
SUGCT ARHGAP28 CLDN7 TMCO1 DAG1 RAB3A FBXO38 KAT6A RITA1 CCZ1 COPZ2 FMO2 APOC4 INTS15 SATB1 ALAD EVA1B EEF1D BTG3 APC AGBL2 CREB1 GGTLC2 ARRB2 CSNK2A1
FOXO4 TFDP1 CPS1-IT1 RECK HESX1 YJU2 CEACAM5 CNTLN HAUS7 FBXW7 COPB2 CPS1 CRNN CA12 DAAM2 AQP1 CASP2 RHOV BIRC2 SKIC8 FOS BCR HOMER2 CSTF1 SMNDC1
ESR1 BNC2 EXOC7 CEP83 MEF2C EZH1 HADHB BICD2 ACACB CPN1 ZNF395 AP3S2 CCL18 ATXN7L1 CMAHP REX1BD CUL4A DECR1 ATP6V0A1 SOCS2 ABLIM1 DYNC2LI1 VPS28 CHN2 PGRMC1
ASAP3 DEPDC5 CSPG4 KHDC4 IQGAP1 HOOK1 DHRS2 BLOC1S1 BLNK TRIM2 CSNK1D SKP1 HCG4 GMIP COL2A1 ATP4A ELK1 ARID5B DUSP3 STAT5B DENR CUL4B CENPM ALOXE3 NGRN
CALCB NUS1P3 CALM1 ABCD1 TSPAN3 STX4 ARHGAP25 LSM14A GFI1B WIPI1 SPDEF TBP SGCB BABAM2 PLEKHJ1 ETV1 GTF2I ACKR4 TIMELESS CCDC33 TM9SF3 SORBS3 CLCN4 WDR83OS LBR
CYP2A6 ADGRB3 EGR4 CHD9 ASGR2 CDSN GFOD1 CGREF1 GLI2
